EX229_SW 1088
Homo sapiens, Harmonizome dataset Tahoe Therapeutics Tahoe 100M Perturbation Atlas

EX229 perturbation in SW 1088 cell line (Tahoe Therapeutics)

Set type: drug perturbation
Association: gene-drug perturbation associations by differential expression of gene following drug perturbation
Measurement: gene expression by RNA-seq

Increased expression (100):
- HSPA5 (heat shock protein family A (Hsp70) member 5)
- HSP90B1 (heat shock protein 90 beta family member 1)
- KCNMA1 (potassium calcium-activated channel subfamily M alpha 1)
- ERO1A (endoplasmic reticulum oxidoreductase 1 alpha)
- HNRNPC (heterogeneous nuclear ribonucleoprotein C)
- TRA2A (transformer 2 alpha homolog)
- GOLGA4 (golgin A4)
- ADM (adrenomedullin)
- TENT5A (terminal nucleotidyltransferase 5A)
- GFPT1 (glutamine--fructose-6-phosphate transaminase 1)
- RABGEF1 (RAB guanine nucleotide exchange factor 1)
- RPS6 (ribosomal protein S6)
- NAMPT (nicotinamide phosphoribosyltransferase)
- EIF1 (eukaryotic translation initiation factor 1)
- B2M (beta-2-microglobulin)
- CALR (calreticulin)
- PDIA3 (protein disulfide isomerase family A member 3)
- FTL (ferritin light chain)
- TFPI2 (tissue factor pathway inhibitor 2)
- CANX (calnexin)
- NPM1 (nucleophosmin 1)
- NDRG1 (N-myc downstream regulated 1)
- SND1 (staphylococcal nuclease and tudor domain containing 1)
- NOP58 (NOP58 ribonucleoprotein)
- PPP1R15A (protein phosphatase 1 regulatory subunit 15A)
- KMT2C (lysine methyltransferase 2C)
- PTGES2 (prostaglandin E synthase 2)
- SRP54 (signal recognition particle 54)
- HSP90AB1 (heat shock protein 90 alpha family class B member 1)
- RPS12 (ribosomal protein S12)
- HYCC1 (hyccin PI4KA lipid kinase complex subunit 1)
- FNIP1 (folliculin interacting protein 1)
- CLINT1 (clathrin interactor 1)
- RPL34 (ribosomal protein L34)
- HILPDA (hypoxia inducible lipid droplet associated)
- GPBP1 (GC-rich promoter binding protein 1)
- COG6 (component of oligomeric golgi complex 6)
- SF3B1 (splicing factor 3b subunit 1)
- INSIG2 (insulin induced gene 2)
- RPS8 (ribosomal protein S8)
- ZSWIM6 (zinc finger SWIM-type containing 6)
- GOLGB1 (golgin B1)
- ARRDC3 (arrestin domain containing 3)
- TPT1 (tumor protein, translationally-controlled 1)
- SQSTM1 (sequestosome 1)
- COG5 (component of oligomeric golgi complex 5)
- DLG1 (discs large MAGUK scaffold protein 1)
- GARS1 (glycyl-tRNA synthetase 1)
- SLC2A1 (solute carrier family 2 member 1)
- COPA (coat protein complex I subunit alpha)
- DPM1 (dolichyl-phosphate mannosyltransferase subunit 1, catalytic)
- ABL2 (ABL proto-oncogene 2, non-receptor tyrosine kinase)
- CNOT1 (CCR4-NOT transcription complex subunit 1)
- RPL11 (ribosomal protein L11)
- MTDH (metadherin)
- BACE2 (beta-secretase 2)
- RPL23 (ribosomal protein L23)
- PGM3 (phosphoglucomutase 3)
- AP3B1 (adaptor related protein complex 3 subunit beta 1)
- RPL35A (ribosomal protein L35a)
- EIF2AK3 (eukaryotic translation initiation factor 2 alpha kinase 3)
- HSPA9 (heat shock protein family A (Hsp70) member 9)
- EIF2A (eukaryotic translation initiation factor 2A)
- ALCAM (activated leukocyte cell adhesion molecule)
- CDKAL1 (CDKAL1 threonylcarbamoyladenosine tRNA methylthiotransferase)
- TENT2 (terminal nucleotidyltransferase 2)
- ESF1 (ESF1 nucleolar pre-rRNA processing protein)
- LGALS3 (galectin 3)
- INSIG1 (insulin induced gene 1)
- HERPUD1 (homocysteine inducible ER protein with ubiquitin like domain 1)
- ATP2B1 (ATPase plasma membrane Ca2+ transporting 1)
- CADM1 (cell adhesion molecule 1)
- RAB1A (RAB1A, member RAS oncogene family)
- UBE2D3 (ubiquitin conjugating enzyme E2 D3)
- P4HB (prolyl 4-hydroxylase subunit beta)
- CYLD (CYLD lysine 63 deubiquitinase)
- ANKRD17 (ankyrin repeat domain 17)
- BNIP3 (BCL2 interacting protein 3)
- PABPC1 (poly(A) binding protein cytoplasmic 1)
- PRRC2C (proline rich coiled-coil 2C)
- PIK3R3 (phosphoinositide-3-kinase regulatory subunit 3)
- INTS6 (integrator complex subunit 6)
- MARCHF6 (membrane associated ring-CH-type finger 6)
- RPL12 (ribosomal protein L12)
- WDR43 (WD repeat domain 43)
- RYBP (RING1 and YY1 binding protein)
- MMAB (metabolism of cobalamin associated B)
- VEGFA (vascular endothelial growth factor A)
- SEC23B (SEC23 homolog B, COPII component)
- RPL17-C18orf32 (RPL17-C18orf32 readthrough)
- FUS (FUS DNA/RNA binding protein)
- KLHDC10 (kelch domain containing 10)
- UBE2O (ubiquitin conjugating enzyme E2 O)
- P4HA1 (prolyl 4-hydroxylase subunit alpha 1)
- PRKCE (protein kinase C epsilon)
- ATF4 (activating transcription factor 4)
- AP3S1 (adaptor related protein complex 3 subunit sigma 1)
- UBA6 (ubiquitin like modifier activating enzyme 6)
- EIF3B (eukaryotic translation initiation factor 3 subunit B)
- COPB2 (coat protein complex I subunit beta 2)

Decreased expression (100):
FN1, IGFBP3, COL6A3, VIM, TIMP3, CXCL8, COL1A1, LOX, TMSB10, COL1A2, PRSS23, ERRFI1, MT2A, POTEF, TFPI, F3, SERPINE1, TGFBI, GLIS3, MT1X, PSD3, TPM4, MAP1B, AHNAK, LOXL2,
PHLDA1, HMGA2, MAP4K4, CDH13, TPM1, TNS3, GAPDH, P4HA2, COL6A1, CALD1, CDK6, CD44, AKAP12, VCL, UBC, ITGB1, COL5A1, AGAP1, ERC2, MARCKS, DPYD, RTN4, AKT3, CALU, FBXL7,
CAV1, TRIO, FAM20C, MACF1, LAMC1, DNAH11, NAV1, ENO1, ITGA3, PTPN12, ACTG1, PLOD2, DCBLD2, ITGA5, SERPINE2, PPFIBP1, TMSB4X, HLA-B, GRB10, SEMA5A, COL4A2, FNDC3B, EGFR, HIP1, STC1,
ZBTB20, CLIC4, RAI14, SRPK2, SPTBN1, COL5A2, ASPH, TXNIP, GSE1, ARPC2, MYH9, PRELID2, MICAL2, RERE, SEPTIN7, EXT1, ATXN1, FTH1, PGK1, CCNI, IMMP2L, BMPR2, ANXA5, TAS2R14, SMAD3
